Gene list: BRD-A06929388_-666_VCAP_24.0_h_10.0_um
Species: Homo sapiens
Database: Harmonizome dataset LINCS L1000 CMAP Signatures of Differentially Expressed Genes for Small Molecules
Set type: small molecule perturbation
Association: gene-small molecule associations by differential expression of gene following small molecule perturbation
Measurement: gene expression by L1000 assay

Increased expression (13):
- 1060P11.3
- ADCY3 (adenylate cyclase 3)
- ATP1B1 (ATPase Na+/K+ transporting subunit beta 1)
- CDC25A (cell division cycle 25A)
- CDC25B (cell division cycle 25B)
- HSPH1 (heat shock protein family H (Hsp110) member 1)
- IGFBP3 (insulin like growth factor binding protein 3)
- MELK (maternal embryonic leucine zipper kinase)
- MN1 (MN1 proto-oncogene, transcriptional regulator)
- PNMA2 (PNMA family member 2)
- PODXL (podocalyxin like)
- SLC5A6 (solute carrier family 5 member 6)
- SWAP70 (switching B cell complex subunit SWAP70)

Decreased expression (16):
- ABCC4 (ATP binding cassette subfamily C member 4 (PEL blood group))
- ACP3 (acid phosphatase 3)
- ALDH1A3 (aldehyde dehydrogenase 1 family member A3)
- ATF5 (activating transcription factor 5)
- BASP1 (brain abundant membrane attached signal protein 1)
- CAV2 (caveolin 2)
- FDFT1 (farnesyl-diphosphate farnesyltransferase 1)
- GLRX (glutaredoxin)
- KLK2 (kallikrein related peptidase 2)
- KLK3 (kallikrein related peptidase 3)
- LAMP2 (lysosome associated membrane protein 2)
- MSMO1 (methylsterol monooxygenase 1)
- PCCB (propionyl-CoA carboxylase subunit beta)
- STAB1 (stabilin 1)
- TM7SF2 (transmembrane 7 superfamily member 2)
- ZIC1 (Zic family zinc finger 1)
